Organism: Homo sapiens
Source: Enrichr library RNAseq Automatic GEO Signatures Human
Set type: genes differentially expressed between conditions of a GEO RNA-seq study

Up-regulated or higher (250):
ABCG1, ABHD2, ACP5, ADAM8, ADCY3, ADM, ALAS1, ALOX5, ANGEL1, AP5B1, APOC1, APOC4-APOC2, ATF3, ATF4, ATF5, ATP6V0A1, ATP6V1F, AXL, B4GALT5, BHLHE40, BMF, BNIP3, BSCL2, BTG1, C3,
C5AR1, CAVIN1, CCL20, CCL24, CCL4, CD109, CD300A, CD300LB, CD83, CD9, CH507-42P11.8, CHMP1B, CHST11, CIB1, CKB, CLIP4, COL8A2, COXFA4L3, CP, CSF1, CSRNP1, CSTB, CTSB, CTSD, CTSK,
CXCL16, CXCL8, CXCL9, CXCR4, CYP27A1, DDIT4, DENND5A, DNAJB5, DPP4, EGLN3, ENO1, ENO2, EREG, ERGIC1, FABP4, FAM20C, FBP1, FGD5, FLNB, FLT1, FNIP2, FOSB, FOSL2, G0S2, GABARAPL1,
GAPDH, GBP1, GBP5, GCHFR, GEM, GK, GLA, GNA12, GNA13, GPNMB, GPR157, GPR183, GPRC5A, GPX3, HBEGF, HCAR2, HCAR3, HIVEP2, HK2, HLA-DOA, HLA-DRB4, HPCAL1, HPS3, HSD3B7, HSPA1B,
HTRA4, ICAM1, IDO1, IFI30, IL1R1, IL1R2, IL1RN, IL3RA, IL4I1, INHBA, INSIG1, IRAK1, IRAK2, IRF1, ITGA5, ITGAE, ITGB3, ITGB8, KANK1, KDM4B, KLHDC8B, KLHL6, LAMP1, LAPTM5, LDHA,
LDLR, LIF, LILRB3, LIMD1, MACROH2A1, MAMLD1, MAOA, MAP2K3, METRNL, MFSD2A, MGAT1, MMP19, MMP2, MXI1, MYADM, MYO1D, NAV2, NCS1, NDRG1, NDST1, NOTCH3, NPC1, NR1H3, NR4A1, NR4A2,
NR4A3, NUPR1, OLR1, OSM, P2RX4, P2RX7, P4HA1, PADI2, PALLD, PDPN, PER1, PFKFB3, PFKP, PHC2, PIM1, PKM, PLAUR, PLIN2, PLOD2, PLPP3, PLTP, PPIF, PPP1R15A, PPP1R3B, PPP1R3G,
PRKAG2, PRXL2B, PTGS2, PTPN1, RAB20, RAI14, RALGDS, RCAN1, REL, RGS1, RMDN3, RNASET2, RPS6KA2, SCD, SDS, SEMA3C, SH3BP5, SHB, SLAMF9, SLC11A1, SLC16A10, SLC16A6, SLC17A5, SLC19A2, SLC25A19,
SLC29A1, SLC29A3, SLC2A1, SLC2A3, SLC2A5, SLC43A2, SLC44A2, SLC5A3, SLC6A6, SLC6A8, SLC7A5, SLC9B2, SMIM3, SMOX, SNAI1, SNTB1, SNX9, SOCS3, SORL1, SPATA13, SPP1, SPSB1, SULF2, TBC1D2, TBC1D8,
TDRD9, TIMP3, TLE3, TMBIM1, TMEM140, TMEM51, TNF, TNFRSF1B, TNS1, TOM1, TPI1, TPM4, TREM2, TSC22D3, TSKU, TTYH2, TUBGCP2, UPP1, VAT1, VEGFA, WARS1, ZMIZ1, ZMYND15, ZNF331, ZNF395

Down-regulated or lower (250):
SGPL1, TCF12, FOXM1, WWP1, E2F8, TCF4, MT-ND4, GSDMA, COBLL1, PCNA, TRDC, GCNT1, FCGR2C, CCNE2, PEAK1, ZFP36L1, ATP8B4, KLHL13, PPP1R16B, SGMS1, GLIPR1, CLSPN, CD302, KIF2C, AOAH,
CDCA2, NFATC2, MRC1, DEK, DENND11, OLFML2B, SIGLEC1, CCL13, AIF1, MT1X, NRP1, FNBP1, ACCS, CPED1, SLFN5, KIF20A, PID1, ITGA4, TMEM236, PRNP, UTRN, GATM, EIF5B, QKI, GAPT,
TLR2, MTATP6P1, KNL1, VCAN, TOP2A, WLS, IGFBP4, CIT, SLC22A23, FOS, HNMT, LRRC8C, ETS1, MARCKS, ITGA9, ASPM, CTTNBP2, MT-CO2, SELENOP, SH2D1B, RGS2, ITSN1, KIR2DL1, BUB1, ENTPD1,
KIF11, KIF20B, FYB1, HACD4, RRM2, FANCI, RNASE1, CXCL5, PPP3CA, SGO2, MILR1, MS4A6A, MS4A4A, TXLNB, TPX2, CKAP2L, SPRED1, TDRKH, PSIP1, AURKB, CCL22, OTULINL, EGR1, CDC20, MKI67,
MT1H, ETV5, NAIP, NEURL1B, IGF1, TMEM26, GNLY, CENPF, KIF4A, KIFC1, PTPRC, BIRC5, DEPDC1, DPYSL2, KCTD12, GPR34, RESF1, APPL2, GNG2, GGTA1P, ZWINT, CD163, APBA1, SNX2, P2RY13,
TYMS, CD93, DIAPH3, S100B, RB1, CERKL, MAF, CENPE, GPR82, EOMES, MBNL3, CCNA2, SMC2, COLEC12, KIF14, FCGBP, DTL, DLGAP5, CCDC170, ARHGAP11A, CCNB2, MT-ATP6, SYNE2, ARHGEF6, PDCD1LG2,
FOLR2, ITSN2, HMMR, DEPTOR, SLC9A9, SMC4, SLC40A1, GTSE1, MCM4, FGL2, STK17B, CMKLR1, NEK2, IKZF3, RGL1, CCL2, VNN2, ANLN, RAP2B, DHFR, FN1, GOLIM4, FILIP1L, RP11-497H16.7, KIF15,
HPSE, RNASE6, HMGB2, SNX6, IGSF6, PRKACB, NUSAP1, ADORA3, CEP55, CLEC7A, PRRG4, RBM27, SESN3, PSTPIP2, MEF2C, CD163L1, FUCA1, SLC4A7, NDRG2, JAML, FRMD4B, POLQ, CDK1, TMEM106A, APOBEC3B,
CCNB1, MPEG1, ADGRE1, FBN2, CCDC152, NLRC3, GIMAP8, CACNA2D3, CYP1B1, CKAP2, S1PR1, CDKN2C, CDCA5, SEMA3A, RGS18, F13A1, NDC80, MYO5A, CDCA7, KLRD1, STMN1, FAM111B, TMPO, KIF18B, MT-ND2,
HJURP, GIMAP7, EMB, MYO7A, PRC1, MMP12, SAMSN1, HSPA5, BTG2, NCAPG, NT5DC1, TPR, CARD16, ITPR2, LILRB5, CBX1, ESCO2, PPIG, SHCBP1, TLR4, CCL1, MRO, TMEM123, DAB2, LACC1

Gene list: Il-27 Osteolysis E-Blended Ultra-High GSE104589 1
Study: GSE104589
